Organism: Homo sapiens
Source: Harmonizome dataset LINCS L1000 CMAP Chemical Perturbation Consensus Signatures
Set type: small molecule perturbation
Association: gene-small molecule associations by differential expression of gene following small molecule perturbation
Measurement: gene expression by L1000 assay

Increased expression (240):
TTTY15 PPFIA3 ICAM5 SAP30L PIPOX ELOVL4 COX4I1 ADRB2 SLC5A1 ARF3 CRTC1 NHS SNAP29 TBXA2R OPN1SW PRKAA1 SFT2D2 GPRASP3 MAGT1 G6PC1 ALDOB HCFC2 LY6G6C RAB4B SCML2
GID4 JPH2 PCDHA10 PDE1C PRKACG HUS1 PAPSS2 ATP6V0E1 SLC31A1 UGT2B4 TSPAN13 PCK1 SLC5A12 TH BLZF1 VSIG10 VNN1 ERC2 MUC3A PRRG1 OR2J2 TFRC SKIL SLC25A16 PTPRH
ESM1 TEX14 AADAC NACA4P STK38 IL13RA2 LDHAL6B PMCH HSPA4L HPSE HFE BMP5 SKAP2 RPL31 RPS15 AOC4P ATP6V0C TMEM184C ALAS1 ZNF480 DBT ARG1 ABCG5 MMRN2 CYB5R2
PBLD KCNK10 SERPINA7 INHBE CMC2 FCHO1 AGRP CLCC1 PURG SLC49A3 GPN3 CDC40 FABP1 RGS3 RFWD3 PRG4 TMED2 ZFR2 ZNF549 ZNF468 GABARAPL2 ATG4B ROGDI PDPN BORCS8
SIRT2 TAS2R16 SLC12A2 INSL3 TSPAN15 RPS6KA1 TUFT1 ATP6V0D1 FZD5 CCDC93 MCUB REEP1 SS18L1 SEC22A USP53 KIAA0040 DUSP9 POU2F3 EDIL3 MAGEL2 PREP KHK MICB GLP2R RFPL1S
ORC6 FAM110D F13B PMCHL1 THAP9 LMAN2L RBFOX1 FZR1 TMCO1 COG5 WASF1 MAPK8IP2 FOLR3 FGF21 VNN2 NTAN1 SGSM3 KARS1 HAL OAZ1 KSR1 TIMM17B ACOT8 CPT2 LAPTM4A
ERO1B CEP112 IRF3 RPL23A NAT8B TMEM59 RAB33B NCAPG CHMP1A CNOT4 ATOSB SMPD1 MAP3K3 PTGES3 MSMO1 CRP MVK ETFDH NOSIP PRPF4 CFHR2 TSHZ2 RBBP5 CSF3 AMBP
HAND2 CD72 C9 GHR HAGH SMPD3 SLC8B1 MVD MKLN1 KLHL20 ARL15 ARR3 MEG3 ZNF365 VAMP3 DCP2 TDRD1 DPF1 USP46 LPAR4 OLFML1 NMRK2 DNAJC8 RAB5B HESX1
BRAP GPATCH2L ANK3 ADIPOR1 TSN SEMA6D MFAP3L SERPINB7 ASCC3 HABP4 BTBD8 NAGK CENPI TRIM62 DEFB126 MTMR12 HCCS MAGEA1 MYL6 UBE3B HSD11B2 LGMN PRR13 WDCP EIF4G2
DSC1 HERC4 COX5B SHH HECW1 CPA4 RPS15A KLHL18 ANKRD7 NGLY1 HYAL4 FBP1 TMSB15A NMU WDTC1

Decreased expression (196):
ACVR2B, NPEPPS, KAT6B, LAMC1, SLC2A1, CHD1L, SINHCAF, PTPRM, HMBS, USP20, DHX32, XPC, NOTCH3, REC8, ZHX3, PHC1, MYO10, IFT88, RREB1, PTCD1, SETDB1, BCL2L2, ZNF33B, CREBZF, DYNC2I1,
ADNP, UIMC1, RAD50, HTR2B, RPP38, POSTN, TFDP1, INPP1, STK24, CD14, KHNYN, SLC9A8, TNC, LDHB, AASDHPPT, PMPCA, UPF3A, TRAF3, KCNJ16, CNTFR, ABTB2, FARP1, INPP5D, MXRA8, VRK2,
ASIC1, EOLA2-DT, ZNF516, SLC27A3, TCEA1, TRRAP, ZC3H4, CCR7, TCERG1, TNPO2, SRRM2, AMBRA1, RAD23A, TEKT2, WASF3, PGM1, POLI, MLLT10, PPP1R26, MCM3AP-AS1, DHX35, SALL2, LRRC61, WNT5B, IRS2,
GATA2, VCAN, RBM15B, BAG2, TGIF2, GMPR2, DYNLL1, KCNJ8, EIF6, SRBD1, SCAF8, SPA17, ANXA1, INPPL1, CASK, LPXN, EEF2KMT, LRRC23, GCLM, CDK2AP1, CCNO, NUP133, PAQR6, BTG3, SRI,
CEP250, RASGRP1, USP16, ID1, CPA3, PRR7, PTCD2, EFEMP2, DUSP4, PAX8, LARP1, MFHAS1, CHST2, MOK, BRD7, CLXN, CUL4A, SIGLEC8, FCER1A, REV3L, METTL3, BCL7B, ZNF692, CMAHP, MYH10,
PYCR1, MAMLD1, GATAD2A, ANKRD17, SNAPC4, ORAI3, IKBKB, TMEM131L, DNAAF1, ARHGEF17, EPS8L1, GATA3, DEXI, CDC16, ANP32A, TMEM94, RBM7, LMNB2, ANP32B, PRSS23, PDIA5, PARD3, MELK, C14orf93, NOL9,
AKR1C1, PLA2G10, TUBGCP3, ZNF43, SLC39A6, DNAJC16, ZNF106, JADE2, SLC41A3, PTPN7, NSMAF, CCL18, RPL5, GOLIM4, GTF2IRD1, RTP4, ENTPD1, MCF2L, KEAP1, NCOR2, CFAP298, PATZ1, C2CD2, TBC1D16, RASL12,
NNT, ANKRD26, AKR1C2, MAPK6, SRRM1, C11orf71, IQCE, ASPH, MALT1, SERTAD2, THBS4, PTPN12, RNF31, AKR1B1, FKBP10, CEP350, NPY1R, HERC2, PFKM, PEX5, WIPF1

Gene list: BRD-K40776502
